Gene list: Ritonavir_Hs 766T
Species: Homo sapiens
Database: Harmonizome dataset Tahoe Therapeutics Tahoe 100M Perturbation Atlas
Description: Ritonavir perturbation in Hs 766T cell line (Tahoe Therapeutics)
Set type: drug perturbation
Association: gene-drug perturbation associations by differential expression of gene following drug perturbation
Measurement: gene expression by RNA-seq

Increased expression (100):
- TIMP3 (TIMP metallopeptidase inhibitor 3)
- CD55 (CD55 molecule (Cromer blood group))
- LMO7 (LIM domain 7)
- PDLIM5 (PDZ and LIM domain 5)
- RASAL2 (RAS protein activator like 2)
- PALM2AKAP2 (PALM2 and AKAP2 fusion)
- PDE4D (phosphodiesterase 4D)
- FTH1 (ferritin heavy chain 1)
- SLC35F3 (solute carrier family 35 member F3)
- ALCAM (activated leukocyte cell adhesion molecule)
- B2M (beta-2-microglobulin)
- LDHA (lactate dehydrogenase A)
- CALB1 (calbindin 1)
- ABI3BP (ABI family member 3 binding protein)
- IFITM1 (interferon induced transmembrane protein 1)
- HMGA2 (high mobility group AT-hook 2)
- TXNIP (thioredoxin interacting protein)
- IL1RAPL1 (interleukin 1 receptor accessory protein like 1)
- FUT8 (fucosyltransferase 8)
- HSP90AA1 (heat shock protein 90 alpha family class A member 1)
- HSPG2 (heparan sulfate proteoglycan 2)
- F3 (coagulation factor III, tissue factor)
- HLA-E (major histocompatibility complex, class I, E)
- HLA-B (major histocompatibility complex, class I, B)
- IFI6 (interferon alpha inducible protein 6)
- PSD3 (pleckstrin and Sec7 domain containing 3)
- ST3GAL6 (ST3 beta-galactoside alpha-2,3-sialyltransferase 6)
- SAMD9 (sterile alpha motif domain containing 9)
- ZSWIM6 (zinc finger SWIM-type containing 6)
- AMOTL1 (angiomotin like 1)
- GBE1 (1,4-alpha-glucan branching enzyme 1)
- PPDPF (pancreatic progenitor cell differentiation and proliferation factor)
- PMAIP1 (phorbol-12-myristate-13-acetate-induced protein 1)
- RNF217 (ring finger protein 217)
- ATP2B4 (ATPase plasma membrane Ca2+ transporting 4)
- IFI44L (interferon induced protein 44 like)
- EXT1 (exostosin glycosyltransferase 1)
- BCAR3 (BCAR3 adaptor protein, NSP family member)
- KCNK1 (potassium two pore domain channel subfamily K member 1)
- IFITM3 (interferon induced transmembrane protein 3)
- PODXL (podocalyxin like)
- LAMC2 (laminin subunit gamma 2)
- KCNMA1 (potassium calcium-activated channel subfamily M alpha 1)
- ZFP36L1 (ZFP36 like 1 zinc finger CCCH-type)
- PLS3 (plastin 3)
- HLA-A (major histocompatibility complex, class I, A)
- RABGAP1L (RAB GTPase activating protein 1 like)
- ZEB1 (zinc finger E-box binding homeobox 1)
- EGR1 (early growth response 1)
- IFIT2 (interferon induced protein with tetratricopeptide repeats 2)
- PRSS23 (serine protease 23)
- RPLP0 (ribosomal protein lateral stalk subunit P0)
- FRMD4B (FERM domain containing 4B)
- ARPC5 (actin related protein 2/3 complex subunit 5)
- SQSTM1 (sequestosome 1)
- TJP1 (tight junction protein 1)
- LOC112694756 (uncharaterized LOC112694756)
- DPYD (dihydropyrimidine dehydrogenase)
- RCOR1 (REST corepressor 1)
- RPL35A (ribosomal protein L35a)
- WARS1 (tryptophanyl-tRNA synthetase 1)
- MTHFD1L (methylenetetrahydrofolate dehydrogenase (NADP+ dependent) 1 like)
- S100A11 (S100 calcium binding protein A11)
- THSD4 (thrombospondin type 1 domain containing 4)
- DKK1 (dickkopf Wnt signaling pathway inhibitor 1)
- UTRN (utrophin)
- BHLHE40 (basic helix-loop-helix family member e40)
- ITGBL1 (integrin subunit beta like 1)
- EIF4G3 (eukaryotic translation initiation factor 4 gamma 3)
- CAV1 (caveolin 1)
- HSPH1 (heat shock protein family H (Hsp110) member 1)
- SIK3 (SIK family kinase 3)
- RIGI (RNA sensor RIG-I)
- CSMD2 (CUB and Sushi multiple domains 2)
- PPP1R15A (protein phosphatase 1 regulatory subunit 15A)
- SOD2 (superoxide dismutase 2)
- ANO1 (anoctamin 1)
- PPARG (peroxisome proliferator activated receptor gamma)
- ABL2 (ABL proto-oncogene 2, non-receptor tyrosine kinase)
- ADAMTS6 (ADAM metallopeptidase with thrombospondin type 1 motif 6)
- MX2 (MX dynamin like GTPase 2)
- PARP14 (poly(ADP-ribose) polymerase family member 14)
- DGKH (diacylglycerol kinase eta)
- RPL37 (ribosomal protein L37)
- MT1E (metallothionein 1E)
- KLF5 (KLF transcription factor 5)
- ZRANB2 (zinc finger RANBP2-type containing 2)
- FTL (ferritin light chain)
- SLC14A1 (solute carrier family 14 member 1 (Kidd blood group))
- BZW1 (basic leucine zipper and W2 domains 1)
- CSNK1E (casein kinase 1 epsilon)
- ATP1B1 (ATPase Na+/K+ transporting subunit beta 1)
- POTEF (POTE ankyrin domain family member F)
- SESTD1 (SEC14 and spectrin domain containing 1)
- TAGLN2 (transgelin 2)
- PALLD (palladin, cytoskeletal associated protein)
- MTAP (methylthioadenosine phosphorylase)
- RPL27A (ribosomal protein L27a)
- LGALS3BP (galectin 3 binding protein)
- RPL31 (ribosomal protein L31)

Decreased expression (100):
NDRG1, CLU, FLNB, NAMPT, CUL4B, CEMIP, MYH9, RBM39, MYOF, TRIO, KIAA1217, GOLGA4, HSP90B1, DHRS3, ANLN, ITCH, MEF2A, ITGA2, ERC2, CTNND1, OGA, PRELID2, GPRC5A, ANKRD33B, RICTOR,
ARFGEF2, KMT2E, KTN1, SMAD3, CANX, LMNA, KDM3A, NRIP1, BCL2L1, GAPDH, CBFA2T2, NPM1, NCOA3, AHNAK, METTL15, ARL6IP1, FOXO1, PLAT, NFAT5, SCD, RIN2, EMP1, RPS6, COG5, LUC7L3,
KDM6A, TMSB4X, TNFRSF10D, DSTN, TPX2, KIF16B, PLEC, CTNNA1, YWHAZ, FNDC3B, MTSS1, H1-0, LIFR, ITGA6, ARRDC3, SUCO, RPS2, MINDY2, BRWD3, PTMA, PDLIM1, LDLR, HM13, RPS21, PDK3,
SPAG9, AP3B1, KRT17, PPFIBP1, IGF2, SEMA4B, CKAP5, AKAP9, RPLP2, GNAS, WSB1, YBX3, XPO1, HNRNPA2B1, MYO10, HSPA5, SBF2, POLR2A, COPA, ZNF292, PIBF1, CLTC, BZW2, HOOK2, EFHD2
